Organism: Homo sapiens
Source: CM4AI KOLF21J CRISPRi Gene Perturbation Atlas, Harmonizome

Up-regulated genes (41):
- ABCB6 (ATP binding cassette subfamily B member 6 (LAN blood group))
- ANKFN1 (ankyrin repeat and fibronectin type III domain containing 1)
- BLTP3A (bridge-like lipid transfer protein family member 3A)
- C2CD4D (C2 calcium dependent domain containing 4D)
- CCDC81 (coiled-coil domain containing 81)
- CFAP95 (cilia and flagella associated protein 95)
- CNTFR (ciliary neurotrophic factor receptor)
- CX3CL1 (C-X3-C motif chemokine ligand 1)
- DESI1 (desumoylating isopeptidase 1)
- EGR1 (early growth response 1)
- EHBP1L1 (EH domain binding protein 1 like 1)
- F11 (coagulation factor XI)
- FCGBP (Fc gamma binding protein)
- FSTL3 (follistatin like 3)
- GEMIN2 (gem nuclear organelle associated protein 2)
- GPR87 (G protein-coupled receptor 87)
- IFNAR1 (interferon alpha and beta receptor subunit 1)
- KALRN (kalirin RhoGEF kinase)
- LETM2 (leucine zipper and EF-hand containing transmembrane protein 2)
- MEIOB (meiosis specific with OB-fold)
- MUSK (muscle associated receptor tyrosine kinase)
- MYL11 (myosin light chain 11)
- NABP1 (nucleic acid binding protein 1)
- NR4A2 (nuclear receptor subfamily 4 group A member 2)
- P2RY12 (purinergic receptor P2Y12)
- P2RY8 (P2Y receptor family member 8)
- PCDHGA7 (protocadherin gamma subfamily A, 7)
- PEX12 (peroxisomal biogenesis factor 12)
- PLSCR1 (phospholipid scramblase 1)
- PPP1R42 (protein phosphatase 1 regulatory subunit 42)
- RBBP6 (RB binding protein 6, ubiquitin ligase)
- SGCZ (sarcoglycan zeta)
- SLC46A3 (solute carrier family 46 member 3)
- SLC5A11 (solute carrier family 5 member 11)
- SPATA45 (spermatogenesis associated 45)
- TMPRSS5 (transmembrane serine protease 5)
- TNFAIP6 (TNF alpha induced protein 6)
- VSTM2L (V-set and transmembrane domain containing 2 like)
- WDR11 (WD repeat domain 11)
- ZNF221 (zinc finger protein 221)
- ZNF846 (zinc finger protein 846)

Silenced gene: POLR2J3
